Organism: Homo sapiens
Source: Harmonizome dataset LINCS L1000 CMAP Signatures of Differentially Expressed Genes for Small Molecules
Set type: small molecule perturbation
Association: gene-small molecule associations by differential expression of gene following small molecule perturbation
Measurement: gene expression by L1000 assay

Increased expression (127):
HOXB7, ATP9A, FAM50A, HSD17B11, HSD17B2, DUSP6, EMP1, ST13, WDTC1, GDF15, 1060P11.3, STXBP1, ALDH1L1, SLC35E2B, PIGP, MGAT4B, SNHG32, TBC1D8, UBXN1, CAMLG, SPRY2, CDK5RAP3, CCNI, CD55, FOXN3,
STX1A, RPS6KA5, TPP1, N4BP2L1, IGBP1, RETREG2, GADD45B, CYBRD1, NOP53, EPAS1, RPL36, CRBN, EZH1, ARL4C, GPNMB, ABCG1, GUSB, ADIRF, S100P, GPX4, PTEN, SCCPDH, ABCA1, CCNB1IP1, WDR45,
ANKRA2, DDIT3, SLC16A6, CEP57, ANXA1, SYNE2, AXIN1, MMUT, LETMD1, CALML5, LGALS3, RB1CC1, NONO, ETHE1, H2AC25, SNCA, EIF3D, SLC25A6, QARS, CEBPB, PAWR, NOTCH1, CCNG2, SQSTM1, GATAD1,
NPC1, ATF4, GREM1, WDR19, PIK3IP1, CXADR, CHI3L1, HBP1, PGLS, TFPI, ITPR3, KLHDC2, SPSB3, CDK19, OSBPL1A, PLPP2, CDKN1A, PNKP, GRN, ABCC3, ELOVL4, DUSP4, ADGRG6, AMDHD2, PLXNA1,
CCDC93, MAFF, YPEL1, ZNF83, CLEC2B, NMRK1, CTSK, JOSD1, MXI1, PHYH, MGLL, PKD1P1, ANGPTL2, KDM5D, HEBP1, AHNAK2, GNPDA1, VAT1, ABHD11, KCNN4, SOX4, ZNF277, PTPRO, ZNF292, VDAC1,
IRS2, HMGA1

Decreased expression (158):
ABAT ACTR2 ADGRG1 ADM AGT AK4 ALDH1A1 AMMECR1 AP2B1 ARF4 BCLAF1 BNIP3 C3 CA12 CADM1 CALR CCL2 CCL20 CCND2 CD24 CD38 CFB CHST15 CHSY1 CLIC4
CLN5 COL4A5 COL5A1 CPE CTSC CTSZ CXCL10 CXCL14 CXCL9 CYB5A DDC DDIT4 DDX21 DEPTOR DHCR24 DLK1 DNAJC12 DPT EAF2 EGF EIF4E ENO1 FABP5 FKBP11 FKBP14
FOLR1 G3BP1 GALNT2 GCLM GLIPR1 GSPT1 GSTM3 HMGCS1 HSP90B1 HSPA1A HSPA5 HSPB8 IGFBP2 IGFBP3 IGFBP5 IGHM IGKC IGL INSIG1 ITM2A ITPR1 JCHAIN JMJD6 KCNJ16 KCNK3
KDELR2 KPNA2 KRT14 KRT5 LGALS3BP LGMN LOXL1 LRIG1 LRRC59 LTF MAGED1 MAP7 MATN2 ME1 MLEC MLLT11 MPZL1 MSMO1 MYCBP NAA15 NCAM1 NPR3 NRCAM P3H2 P4HA1
P4HA2 PAX8 PDIA3 PDIA6 PDZK1 PDZK1IP1 PEG3 PFN2 PGK1 PGM1 PGM3 PHGDH PHLDA2 PI3 PKM PLAGL1 PLOD2 PPP1R3C PSMD12 PTGDS PTHLH PYCR1 QPRT RRBP1 RRS1
RSU1 SCARB1 SEC23B SEC24D SFPQ SFRP1 SLC16A1 SLC16A3 SLC2A1 SLC39A14 SLC39A8 SLC7A1 SLC7A5 SOD2 SRPRB STC1 SUB1 SYNCRIP TCF4 TMED9 TMEM45A TNC TNFAIP3 TPD52L1 TSLIG3A
TSPAN13 TSPYL1 TTC39A UAP1 UCHL1 UCHL3 XBP1 YARS1

Gene set: BRD-K12184916_NVP-BEZ235_HA1E_24_h_0.37_um
